Gene set: LJP005 MDAMB231 24H-CYT387-1.11
Species: Homo sapiens
Database: Enrichr library LINCS L1000 Chem Pert
Set type: genes differentially expressed after treatment with a drug or compound
Resource: https://clue.io/

Up-regulated or higher (39):
ABCC3, BEX1, CEMIP, COL4A5, CSTA, DDIT4, DHCR7, DNAJC12, DUSP4, DUSP6, EREG, FADD, FOLR1, GBP2, GDPD5, GSN, HTRA1, ID1, IDS, IGHM, IRS1, ITM2C, LCK, MAN2B1, MAPK13,
POLD4, PXDN, RAPGEF5, SCD, SEL1L3, SLC26A2, SPAG4, STUB1, SYT1, TNNT1, TRIB2, TST, TUBA1A, YPEL5

Down-regulated or lower (31):
- ALDH1A1 (aldehyde dehydrogenase 1 family member A1)
- APOBEC3B (apolipoprotein B mRNA editing enzyme catalytic subunit 3B)
- ASRGL1 (asparaginase and isoaspartyl peptidase 1)
- CCNA2 (cyclin A2)
- CDC20 (cell division cycle 20)
- CDKN2A (cyclin dependent kinase inhibitor 2A)
- CHEK2 (checkpoint kinase 2)
- CSRP2 (cysteine and glycine rich protein 2)
- CTPS1 (CTP synthase 1)
- DBF4 (DBF4-CDC7 kinase regulatory subunit)
- DDX3Y (DEAD-box helicase 3 Y-linked)
- DMD (dystrophin)
- ENPP2 (ectonucleotide pyrophosphatase/phosphodiesterase 2)
- FERMT2 (FERM domain containing kindlin 2)
- GOLM1 (golgi membrane protein 1)
- HERC5 (HECT and RLD domain containing E3 ubiquitin protein ligase 5)
- IFI6 (interferon alpha inducible protein 6)
- IFIT1 (interferon induced protein with tetratricopeptide repeats 1)
- KRT23 (keratin 23)
- MMP12 (matrix metallopeptidase 12)
- MX1 (MX dynamin like GTPase 1)
- MYC (MYC proto-oncogene, bHLH transcription factor)
- NPR3 (natriuretic peptide receptor 3)
- RAD51C (RAD51 paralog C)
- RCAN1 (regulator of calcineurin 1)
- SEPTIN11 (septin 11)
- SERPINE1 (serpin family E member 1)
- STOM (stomatin)
- TFRC (transferrin receptor)
- TRAM2 (translocation associated membrane protein 2)
- UBE2S (ubiquitin conjugating enzyme E2 S)
